Gene list: CARD8
Species: Homo sapiens
Database: Harmonizome dataset LINCS L1000 CMAP CRISPR Knockout Consensus Signatures
Description: caspase recruitment domain family, member 8. The protein encoded by this gene belongs to the caspase recruitment domain (CARD)-containing family of proteins, which are involved in pathways leading to activation of caspases or nuclear factor kappa-B (NFKB). This protein may be a component of the inflammasome, a protein complex that plays a role in the activation of proinflammatory caspases. It is thought that this protein acts as an adaptor molecule that negatively regulates NFKB activation, CASP1-dependent IL1B secretion, and apoptosis. Polymorphisms in this gene may be associated with a susceptibility to rheumatoid arthritis. Alternatively spliced transcript variants have been described for this gene. [provided by RefSeq, May 2010] (NCBI Entrez Gene Database, 22900)
Link: https://ncbi.nlm.nih.gov/gene/22900
Set type: gene perturbation
Association: gene-gene associations by differential expression of gene A following perturbation of gene B
Measurement: gene expression by L1000 assay

Increased expression (249):
HSPB1, NFATC3, NUDT9, SPARCL1, APOD, TNNT1, AKAP8, MAT2A, TSPAN13, DES, HMGCS1, ADIRF, GPNMB, HSPB8, ACTA1, COL6A2, IGF2BP3, CADM1, EEF1A2, RTN2, THY1, SPRED2, MSMB, CYP1B1, VEGFA,
ATP6V1D, THBS4, COL15A1, MMP1, MYBPC1, MT1M, METRN, CHN1, EZR, FGFR3, SCUBE2, TNNI2, ISG15, CRIP2, SLC6A8, MT1E, MT1X, LYZ, CAV1, ASPN, TPSAB1, MIR22HG, RABEP2, MB, HSPH1,
KLHL41, MT1F, UCP2, LGALS1, VAMP1, ARNT2, DMBT1, CD40, OFD1, MFAP2, AQP3, NDRG1, BANK1, SGK1, BGN, CTBP2, COMP, LRRFIP1, ISYNA1, TNNC2, FZD5, TMSB15A, CCN2, ORC1, MYL2,
TFF3, ALOX15B, TTN, SCAF4, FBXO11, RRM2, MT1G, MLPH, SNX13, ACSL1, MS4A1, RUFY2, GNMT, RAD51AP1, RAP1GAP2, ESR1, MKNK2, PLTP, SERPINF1, PDLIM5, MYBL1, MMP2, VWF, GSTA1, GUSB,
FGFR2, RGS13, PDGFRL, RAMP1, STC1, CCL19, DPT, SASH1, NOTCH2NLA, SIK1, LPCAT1, COXFA4L2, PLXNB2, POU5F1P3, ARHGEF10, TAGLN, ZNF589, ADGRG2, SCGB1A1, ALPL, PPP1R7, ZNF532, PAX5, SHC1, AZGP1,
CTSA, PYCARD, PPP1R3C, IL1R1, PCSK5, REX1BD, SDC4, RGCC, MXRA7, PLA1A, MX1, ANGPTL4, NIT1, FKBP4, PTK2, ATP2A3, RCBTB2, YBX3, QPRT, TNNC1, NOTCH3, SPON2, ABCA3, TMT1A, ENAH,
MYL1, FTH1, BAD, MGLL, CCL21, ECM1, COL4A2, BLNK, TSPO, SEC62, CILP, MYH2, DSG1, ARG2, FILIP1L, XIC, HYOU1, DMTF1, SNAP23, SKAP2, HELLS, CDK5RAP3, FGFR1, KMO, UGT2B4,
LUC7L3, HAUS3, PTGS2, CRIP1, FGG, GRB14, CSGALNACT1, RGS5, EIF4E2, EFR3A, CHST1, UPK1B, TRIM8, PNN, MMP13, FHL1, DLX5, EHHADH, ARGLU1, PRP4K, SEMA6A, PLPP1, FUBP1, ENO3, PDE10A,
FXYD2, PELI1, PCGF3, SH3BGRL, GPR87, PNISR, CAMSAP2, TPM3, NTAN1, MAOA, HSPA6, DGCR8, CCNA2, TM7SF2, HGD, CHRDL1, PIP, DLX2, CDKN1A, TCAP, ABHD3, HCRT, GOLGA8A, PPP3CA, KLC2,
USP13, IRF7, ELN, POU5F1B, PKP1, SCNM1, TGFBI, CASP2, CD9, HS2ST1, MGP, REV1, ABCC1, EFHC1, NANOG, HSPA4, ZHX2, FASN, H1-2, HIC2, MYOT, FXR1, CGA, GBA1LP

Decreased expression (249):
SSBP2, GNAS, TLR4, LGALS13, ADO, BMP4, EGR2, RAD23B, PITX3, MNDA, TXLNA, TM4SF1, LAPTM4B, SOX9, SELL, BHLHE41, TSPAN8, SOX11, CLC, RRAGA, SEMA4D, KLK6, DIPK1A, CHAC1, AUTS2,
NID2, GIMAP4, ID4, OXTR, RCAN1, KRT19, PLBD1, SORT1, PELI2, DEFB1, HACD1, HNMT, GABRP, BEX4, TNFSF10, CEMIP, BEX1, BAMBI, DPYD, PADI2, MS4A3, SLC2A3, FCGBP, CD53, GIMAP6,
FAM171A1, CHPT1, PDGFRA, GBP1, NRN1, TNFSF4, UCHL1, PITX1, LAPTM5, HBD, CX3CR1, GGH, PLEKHB1, KLK10, BPI, ASNS, SMARCA2, NAV3, ARL6IP5, MACIR, ZNF189, LCP2, TADA2A, PRKCA, TMOD1,
S100A8, LTA4H, PIP5K1B, MAGEA3, SLPI, LTF, NDN, TCTA, CD69, IRF4, EHF, KANK1, TARBP1, HGF, NR2F1, RHOBTB3, ANXA3, GASK1B, GATM, PDIA3, ZEB2, SPINK2, SULT1B1, P2RY13, CAPRIN1,
GATA6, SAMSN1, CCR5, S100A9, AK2, CTSG, ITM2A, IL6ST, ATP10B, FIS1, RNASE3, TLE4, EGR1, CD200, ADORA2B, LRRN3, ARPC5, AP2B1, OLFM4, BBOX1, VLDLR, CEACAM1, RBBP4, DDX11, ALOX5AP,
EHBP1, LRRC8D, PNMA8A, PJA2, CPVL, BTBD3, NCKAP1L, AK4, NR1D2, PTBP3, KIF1B, TSPAN5, PRMT1, KRCC1, CNTNAP2, TNFRSF17, ME2, GPR37, TUBB2A, SET, CCNG1, SLAMF7, ACTB, STMN2, PBX1,
CDC42, CCR7, SLC7A7, TDRD7, PNMA2, GANAB, PIGK, DLST, ZSCAN18, SLA, PRKCQ, SLC5A6, CORO1A, CSF1, HAS2, MAGED1, CD14, TPST1, PLAGL1, EIF3I, ITGB2, TOX3, ATP1A1, AKT3, DNAJB9,
CEACAM6, TREM1, GPR183, DNAJC12, PIK3R1, NFIL3, SERPINI1, CHI3L1, ODAM, SYNE3, CD2, RNASE2, CARMIL1, PTGER4, BTG2, FPR1, SELPLG, LMNB1, FCN1, MMP8, DET1, FMO2, GPI, ATP6V0E2, AZU1,
PTPRD, ARID4A, PRRG1, FAM30A, IL2RG, RTN1, ARHGEF3, MGAT2, RHOH, CDC20, ADAMTS1, GLDC, RGS1, CEACAM5, C3AR1, SGCB, TRIP6, ATP5F1C, RECK, VCAN, ELF5, GCA, MYH10, TLR7, UQCRFS1,
GPM6A, SPP1, RIPOR2, NPR3, HCRTR1, RGS4, BAX, TEX10, MAX, DUSP2, SATB2, EIF5, ITGA4, GSPT2, DNAJC7, TNFAIP8, DNAJA3, COL9A2, RTP4, MARCHF1, AGPS, ANP32B, PLCB4, CORO2B
